Set: Lidocaine (hydrochloride)_RKO
Species: Homo sapiens
Database: Harmonizome dataset Tahoe Therapeutics Tahoe 100M Perturbation Atlas
Description: Lidocaine (hydrochloride) perturbation in RKO cell line (Tahoe Therapeutics)
Set type: drug perturbation
Association: gene-drug perturbation associations by differential expression of gene following drug perturbation
Measurement: gene expression by RNA-seq

Increased expression (100):
- RPL3 (ribosomal protein L3)
- FRMD6 (FERM domain containing 6)
- MYH9 (myosin heavy chain 9)
- ZEB1 (zinc finger E-box binding homeobox 1)
- ABL2 (ABL proto-oncogene 2, non-receptor tyrosine kinase)
- EXT1 (exostosin glycosyltransferase 1)
- H1-4 (H1.4 linker histone, cluster member)
- EEF1A1 (eukaryotic translation elongation factor 1 alpha 1)
- AGO2 (argonaute RISC catalytic component 2)
- PHC2 (polyhomeotic homolog 2)
- AKAP12 (A-kinase anchoring protein 12)
- SGMS2 (sphingomyelin synthase 2)
- FLNB (filamin B)
- HMGA2 (high mobility group AT-hook 2)
- NAV2 (neuron navigator 2)
- CAPRIN2 (caprin family member 2)
- HIVEP2 (HIVEP zinc finger 2)
- PPP1R15A (protein phosphatase 1 regulatory subunit 15A)
- GFPT2 (glutamine--fructose-6-phosphate transaminase 2)
- UPP1 (uridine phosphorylase 1)
- RPS12 (ribosomal protein S12)
- RPS18 (ribosomal protein S18)
- EEF2 (eukaryotic translation elongation factor 2)
- EIF3A (eukaryotic translation initiation factor 3 subunit A)
- SPTAN1 (spectrin alpha, non-erythrocytic 1)
- ASAP1 (ArfGAP with SH3 domain, ankyrin repeat and PH domain 1)
- RCOR1 (REST corepressor 1)
- MKI67 (marker of proliferation Ki-67)
- ITGB1 (integrin subunit beta 1)
- MAST4 (microtubule associated serine/threonine kinase family member 4)
- HSP90AB1 (heat shock protein 90 alpha family class B member 1)
- ARHGAP22 (Rho GTPase activating protein 22)
- SAMD4A (sterile alpha motif domain containing 4A)
- RPL4 (ribosomal protein L4)
- PSMD2 (proteasome 26S subunit ubiquitin receptor, non-ATPase 2)
- C2CD2 (C2 calcium dependent domain containing 2)
- DDX5 (DEAD-box helicase 5)
- FLNA (filamin A)
- TPI1 (triosephosphate isomerase 1)
- ENTPD7 (ectonucleoside triphosphate diphosphohydrolase 7)
- RUNX1 (RUNX family transcription factor 1)
- CORO1C (coronin 1C)
- FRMD4A (FERM domain containing 4A)
- NCKAP1 (NCK associated protein 1)
- RRBP1 (ribosome binding protein 1)
- MCL1 (MCL1 apoptosis regulator, BCL2 family member)
- RPL38 (ribosomal protein L38)
- MAPKAP1 (MAPK associated protein 1)
- AGAP1 (ArfGAP with GTPase domain, ankyrin repeat and PH domain 1)
- PPIA (peptidylprolyl isomerase A)
- SLC38A2 (solute carrier family 38 member 2)
- SMTN (smoothelin)
- STX3 (syntaxin 3)
- ASAP2 (ArfGAP with SH3 domain, ankyrin repeat and PH domain 2)
- ILF3 (interleukin enhancer binding factor 3)
- ITPR2 (inositol 1,4,5-trisphosphate receptor type 2)
- HNRNPU (heterogeneous nuclear ribonucleoprotein U)
- RPL14 (ribosomal protein L14)
- EIF4H (eukaryotic translation initiation factor 4H)
- PLEC (plectin)
- PTPN1 (protein tyrosine phosphatase non-receptor type 1)
- GSE1 (Gse1 coiled-coil protein)
- HSPA8 (heat shock protein family A (Hsp70) member 8)
- TOMM34 (translocase of outer mitochondrial membrane 34)
- LOC112694756 (uncharaterized LOC112694756)
- TPT1 (tumor protein, translationally-controlled 1)
- SPRED2 (sprouty related EVH1 domain containing 2)
- DOCK1 (dedicator of cytokinesis 1)
- SMURF2 (SMAD specific E3 ubiquitin protein ligase 2)
- RERE (arginine-glutamic acid dipeptide repeats)
- CTNNA1 (catenin alpha 1)
- MYO10 (myosin X)
- STIP1 (stress induced phosphoprotein 1)
- TAF15 (TATA-box binding protein associated factor 15)
- ANKRD11 (ankyrin repeat domain 11)
- EPB41L2 (erythrocyte membrane protein band 4.1 like 2)
- MACF1 (microtubule actin crosslinking factor 1)
- SPRY4 (sprouty RTK signaling antagonist 4)
- CLTC (clathrin heavy chain)
- TM4SF19 (transmembrane 4 L six family member 19)
- HDLBP (high density lipoprotein binding protein)
- EZR (ezrin)
- CSNK1A1 (casein kinase 1 alpha 1)
- TPM3 (tropomyosin 3)
- ACIN1 (apoptotic chromatin condensation inducer 1)
- NACA (nascent polypeptide associated complex subunit alpha)
- RPL5 (ribosomal protein L5)
- SIPA1L1 (signal induced proliferation associated 1 like 1)
- DYNC1H1 (dynein cytoplasmic 1 heavy chain 1)
- NUDC (nuclear distribution C, dynein complex regulator)
- IMMP2L (inner mitochondrial membrane peptidase subunit 2)
- TRAPPC9 (trafficking protein particle complex subunit 9)
- GPHN (gephyrin)
- CTTNBP2NL (CTTNBP2 N-terminal like)
- STK4 (serine/threonine kinase 4)
- USP34 (ubiquitin specific peptidase 34)
- ZC3H11A (zinc finger CCCH-type containing 11A)
- PTK2 (protein tyrosine kinase 2)
- HOOK2 (hook microtubule tethering protein 2)
- LRMDA (leucine rich melanocyte differentiation associated)

Decreased expression (100):
PABPC1, MT2A, RPL35A, HSPA5, HMGA1, UBC, RBPJ, RPL9, HSP90AA1, RPS27A, TPM4, TMSB10, RPLP1, POTEF, RPL12, ENO1, MTDH, RPL30, ADAMTS6, RPS8, PCBP2, LDHA, SSR3, LDHB, ZBTB20,
LPP, FTL, KRR1, KPNB1, PRRC2C, RIGI, UAP1, RAB3IP, RAB7A, ERC1, PFN1, CALD1, HMGB1, HNRNPC, S100A6, JUN, STAT1, ALCAM, SCD, CANX, UQCRB, HSPD1, ASPH, STC1, RPS19,
GNAS, GAPDH, SEMA3A, RPS13, IFITM3, HLA-A, IFITM2, ZNF148, MAP1LC3B, CHD9, VDAC1, RPL34, EIF3E, ENO2, PDIA3, PNPT1, P4HB, PCNX4, MMAB, BIRC6, MYL12A, TUBA1C, PRPF40A, MX2, ANKRD12,
NAMPT, CNOT2, CALM1, KDM3A, ATF4, SERBP1, LCORL, ARPC2, YWHAB, RPL39, RB1CC1, EIF2S2, ZFP36L1, MT1X, ANKIB1, TMEM263, ANP32B, RPLP0, CBX3, RNF169, RPS16, RPS20, VIM, ANXA2, RPL10A
